Organism: Homo sapiens
Source: Enrichr library RNAseq Automatic GEO Signatures Human
Set type: genes differentially expressed between conditions of a GEO RNA-seq study

Up-regulated or higher (250):
SNX8, CCL22, LTBP2, SGPL1, ACE, RUFY4, DAGLA, MAF, EIF4G1, LAMB1, HSPH1, DNPH1, LRRFIP1, BMAL2, CCL17, CD200R1, PGD, KHSRP, PRAG1, REEP5, DDB2, FLNA, DAP, CACNB4, MKNK1,
FAXDC2, TPP1, CTTNBP2, CTDNEP1, PBX2, DIP2B, MOB3C, PTPRE, ABL2, ARHGAP31, IGHE, NRP1, CSF1R, MAT2A, FADS1, BCL7A, CTNNAL1, ETV6, CD74, POU5F1P3, GPR107, AIG1, GPI, COTL1, EPOP,
CBL, CDK2AP1, FOXQ1, HLX, CD93, PTGIR, TMTC1, ITPRIPL2, HSPG2, LIMCH1, TMEM273, NFIL3, OGDH, VARS1, ME1, TTYH3, ETV5, GGTA1P, CHID1, PPFIBP2, CCL24, UBAP2L, AHCY, PPP1R3B, CCDC200,
CTSC, BCL9, MKKS, AP1B1, LIMK1, ATP2B1, HLA-DPB1, CD180, CD209, SLC7A11, CD276, ESPL1, IL1R1, P2RY11, CCL18, EEF2K, UST, MFSD12, CHN2, RCC2, SYNJ2, FCER2, FRMD4A, STK32C, SOCS1,
DTNA, LIMS1, CIITA, VMP1, SIGLEC10, SCD, MYC, ZNF366, MYO1C, IL4R, ALOX15, HRH1, MS4A6A, CCL23, NIPAL1, CTNS, SELENON, TMT1A, TREML2, PALLD, HYCC1, GAS6, WNT5B, SZRD1, FNBP1,
PDGFC, ZNF317, VIM, KCNK6, NIBAN2, CCL26, RNF19B, LIPA, LRP8, HLA-DRB1, ST6GAL1, SH3BGRL3, BLVRA, QSOX1, CLCN5, BYSL, GSN, ADI1, MS4A4E, PPT1, TDRKH, AP2A2, GCNT1, NFXL1, SYNGR2,
KIFC3, FKBP1A, AK2, HLA-DQA1, ITGAM, ARHGEF17, WDFY2, FZD3, TMEM26, BLTP2, B3GNT5, TMEM106A, F13A1, HLA-DRA, LILRB1, HTT, CFP, PTPRJ, XXYLT1, CCL13, SLC17A9, BTN2A2, CHDH, C2, MAOA,
TP53, HRH2, DST, DCUN1D3, G6PD, SLX4, CST3, RASAL2, SUOX, ACTB, WNT5A, RP5-862P8.2, FGD2, IFNGR2, SUFU, BAHCC1, DNMT1, PTGS1, GASK1A, SREBF1, VDR, CD1C, HLA-DPA1, SNX5, SUCNR1,
NRROS, JAG1, CLEC10A, ADAM15, ARHGAP10, MTMR10, ATP2A2, PDCD1LG2, ZNF217, IPCEF1, BID, EPS15, BCL6, NCAPH, TUBB6, IL1R2, SCARB1, ATXN1, TSPAN33, GFRA2, PDXK, PLXNB2, SPINT2, ITPK1, BATF3,
CAMK1D, CTTNBP2NL, CLEC4G, NECTIN2, IL17RB, HIPK2, SPINT1, GPR35, PPM1L, ITPRIPL1, SHPK, ICOSLG, HEATR3, LRP12, CLEC4A, WASF2, HOMER2, TPM4, SLA, SEMA4A, TET3, ANPEP, ARRDC4, CDKN1A, VCL

Down-regulated or lower (250):
SLC40A1, IQGAP2, CLK1, LRRIQ3, PRPF38B, LTA4H, SLC43A3, BCAT1, CDK14, CSF3R, ENTPD1, CASP4, SETDB2, HEBP2, MCUB, CIMAP1B, ZNF438, PDE4DIP, ZNF441, ALOX5, ATP8A1, CHI3L1, ADAM28, NR3C1, IRAK3,
C3, CXCL8, ARHGAP24, TDRD6, HSPA7, IL18, SLC16A6, IL18R1, FCAR, MPEG1, HECA, IRF7, AOAH, PNISR, PID1, TRBC1, SIKE1, TIPARP, TMOD2, CREBRF, IFRD1, ZDBF2, MSR1, SESN3, FYN,
SCN3A, TMEM138, CD244, MPHOSPH6, PAM, CD3D, NME8, CD96, POLI, FCGR2B, TRAC, RANBP2, CD247, RAB8B, NBPF19, SH2D1A, ITGB7, FBXL5, DYNLT3, LEPROTL1, GIMAP6, FAM8A1, MYCL, ST3GAL1, ITM2A,
CLEC4D, KLRF1, VNN2, ZFP36L2, DLEU7, CEP85L, BTN3A3, SLC8A1, CD47, HLA-F, GIMAP8, CCDC14, CAMK4, PADI2, AZI2, ST3GAL6, MEFV, WDR19, PDE3B, HBEGF, TTC14, P2RY10, FOXN2, CRY1, IL1B,
SPATA13, GIMAP4, RPS27, GCNT4, SNCA, ADAMDEC1, PDP1, LYZ, ORMDL1, PLAAT4, WWP1, FCGR2C, CPED1, DMXL1, RCSD1, ZC3H12C, CD300LF, GPR65, MAPKAPK2, FYTTD1, FNDC3A, SAXO6, ENPP4, GPCPD1, PRKACB,
FCGR1A, ALS2CL, LRRC8D, SPOPL, PRKAA1, GPNMB, CEMIP2, KCNJ15, SGK1, AKR1B1, SLC12A6, PMAIP1, FAM135A, BIRC2, PTPN22, GZMA, PTGER4, IL7R, SOWAHC, LPXN, SORL1, CLK4, TNFAIP3, HERPUD1, CHST2,
TRPM2, RAB20, ITPR1, NELL2, CH17-472G23.4, CD55, CHIC1, GLT1D1, CCDC186, SEMA6B, C4orf33, CYP27A1, TCP11L2, TLR2, OSM, RESF1, CD101, PCDH9, SVIP, ALDH1A1, WI2-1896O14.1, HK2, RPS29, CARD16, SEPTIN7P2,
TLR7, PDE4D, FCN1, CD46, NR1D2, FAM107B, MAP4K3, PRLR, CERT1, SENP7, NEU3, ST18, ZNRF2, PELI2, RAB33B, LUC7L3, SRSF5, CREBZF, CASP1, NCOA2, IL17RA, RETREG1, PLXNC1, CCR2, VSIG4,
PRKAB2, B3GNT2, KRT1, MTURN, RTN1, DTWD2, ARHGEF10L, CGGBP1, SNRK, ARGLU1, ABTB3, CYTIP, SECISBP2L, SRSF11, WSB1, YTHDC1, TPT1, SLC38A1, IL18RAP, MPP7, PTGS2, CSTA, SEC22B, CLEC5A, KLHL6,
PDCD4, OARD1, CLEC2B, HPSE, SPTLC2, EEIG2, GLRX, PMP22, STAT4, TNFAIP2, PECAM1, FAM111A, RASSF3, DGKE, ST6GALNAC3, TNS1, ENC1, GAPT, TLR8, CLEC4E, RPL39, CYBB, MGAT4A, MLKL, DUSP10

Gene list: Il-13 Pbmcs Il-13R Antagonist GSE79027 2
Study: GSE79027
